CPC014 PC3 24H-BRD-K10906552-10.0
Homo sapiens, Enrichr library LINCS L1000 Chem Pert

Set type: genes differentially expressed after treatment with a drug or compound
Resource: https://clue.io/

Up-regulated or higher (159):
ADAMTS7, ADCYAP1, ADD3, AGL, ALDH1B1, AMDHD2, ANKRA2, ANXA2, AOX1, AP1G2, AP1S1, APBB2, APMAP, APOE, ARHGAP11A, ARHGAP6, ARHGEF18, ARID1A, ARID5B, ARL2BP, ARSD, ATOSB, ATP5MJ, BAP1, BBIP1,
BCL7C, BEST2, BEX4, BMP15, C11orf71, CACNA1D, CALCRL, CALU, CCDC59, CCDC6, CCL25, CCNA1, CCND2, CCT6A, CD44, CD58, CDK10, CDK13, CDKN2A, CFH, CHMP4A, CHRD, CLPTM1, CNOT8, COCH,
COL1A1, COPS7B, COPS8, COPZ2, CREG1, DCTD, DDX42, DENND2A, DENND5B, DICER1, DNAAF2, DR1, DSTN, DYRK2, DZIP1, ECEL1, EDA, EEF1E1, EI24, ELK1, EPHA3, EPOR, ESR1, FAM131B, FAM174C,
FBXL12, FBXO24, FBXO9, FGF8, FOXC2, FRY, GADD45A, GINS3, GPER1, GPR107, GRK6, GSC2, GZMA, H2BC4, HIGD1B, HNF4G, HOMER2, HTATSF1, IGHA1, IGHM, IL22RA1, KDM4B, KLHL21, LAMA3, LFNG,
LHFPL6, MAP3K4, MEIS3P1, MELK, MSX1, NEU2, NFIB, NOX5, NPEPL1, NPTN, NQO2, NRG2, NUDCD3, ODAD2, ODR4, PAGR1, PATJ, PDS5A, PIGF, PNP, POGLUT2, POLR1C, POU3F2, POU5F1P4, PPP6R1,
PRCP, PRPSAP2, PRX, PSIP1, PTPRO, PWP1, RAB3GAP2, RASA1, RASL12, RASSF8, REEP4, RNASEH2A, RPA1, RREB1, SERPINA1, SERPINB13, SHB, SHTN1, SLC17A7, SRCAP, SYK, SYNRG, TAF1A, TAF7L, TCP11L1,
TMEM97, UBE2C, UBQLN2, UTP14A, VAPB, VCAM1, WASHC3, ZNF816, ZNF91

Down-regulated or lower (134):
- AASDHPPT (aminoadipate-semialdehyde dehydrogenase-phosphopantetheinyl transferase)
- ABL2 (ABL proto-oncogene 2, non-receptor tyrosine kinase)
- ACSBG1 (acyl-CoA synthetase bubblegum family member 1)
- ACTN4 (actinin alpha 4)
- ACVR1 (activin A receptor type 1)
- ADAM17 (ADAM metallopeptidase domain 17)
- ADCK2 (aarF domain containing kinase 2)
- ADD3 (adducin 3)
- ADM (adrenomedullin)
- AGER (advanced glycosylation end-product specific receptor)
- AHNAK (AHNAK nucleoprotein)
- AKAP13 (A-kinase anchoring protein 13)
- AKT3 (AKT serine/threonine kinase 3)
- AMACR (alpha-methylacyl-CoA racemase)
- AP1M2 (adaptor related protein complex 1 subunit mu 2)
- APOBEC3G (apolipoprotein B mRNA editing enzyme catalytic subunit 3G)
- AQP1 (aquaporin 1 (Colton blood group))
- ARHGAP25 (Rho GTPase activating protein 25)
- ARID4B (AT-rich interaction domain 4B)
- ARIH2 (ariadne RBR E3 ubiquitin protein ligase 2)
- ARL3 (ARF like GTPase 3)
- ARPC2 (actin related protein 2/3 complex subunit 2)
- ASB4 (ankyrin repeat and SOCS box containing 4)
- ASXL2 (ASXL transcriptional regulator 2)
- ATP2A3 (ATPase sarcoplasmic/endoplasmic reticulum Ca2+ transporting 3)
- ATP6V1D (ATPase H+ transporting V1 subunit D)
- ATP9A (ATPase phospholipid transporting 9A)
- AURKA (aurora kinase A)
- B3GALT1 (beta-1,3-galactosyltransferase 1)
- BBS4 (Bardet-Biedl syndrome 4)
- BGN (biglycan)
- BHLHE40 (basic helix-loop-helix family member e40)
- BICD2 (BICD cargo adaptor 2)
- BLTP1 (bridge-like lipid transfer protein family member 1)
- BRF2 (BRF2 general transcription factor IIIB subunit)
- C1orf56 (chromosome 1 open reading frame 56)
- C2CD2 (C2 calcium dependent domain containing 2)
- CABIN1 (calcineurin binding protein 1)
- CAMK2B (calcium/calmodulin dependent protein kinase II beta)
- CAPZA2 (capping actin protein of muscle Z-line subunit alpha 2)
- CASP3 (caspase 3)
- CCDC106 (coiled-coil domain containing 106)
- CCDC88A (coiled-coil and HOOK domain protein 88A)
- CCHCR1 (coiled-coil alpha-helical rod protein 1)
- CCL18 (C-C motif chemokine ligand 18)
- CCL19 (C-C motif chemokine ligand 19)
- CCL5 (C-C motif chemokine ligand 5)
- CCND1 (cyclin D1)
- CCT3 (chaperonin containing TCP1 subunit 3)
- CDHR1 (cadherin related family member 1)
- CDKN1C (cyclin dependent kinase inhibitor 1C)
- CENPN (centromere protein N)
- CLEC4M (C-type lectin domain family 4 member M)
- COBLL1 (cordon-bleu WH2 repeat protein like 1)
- COPB2 (coat protein complex I subunit beta 2)
- CRISP3 (cysteine rich secretory protein 3)
- CRYBB1 (crystallin beta B1)
- CST5 (cystatin D)
- CYP1A1 (cytochrome P450 family 1 subfamily A member 1)
- DCK (deoxycytidine kinase)
- DFFB (DNA fragmentation factor subunit beta)
- DHRS7B (dehydrogenase/reductase 7B)
- DIAPH1 (diaphanous related formin 1)
- DLEC1 (DLEC1 cilia and flagella associated protein)
- DMAC2L (distal membrane arm assembly component 2 like)
- DNAI2 (dynein axonemal intermediate chain 2)
- DNAJC4 (DnaJ heat shock protein family (Hsp40) member C4)
- DNASE1L1 (deoxyribonuclease 1 like 1)
- DST (dystonin)
- EHMT1 (euchromatic histone lysine methyltransferase 1)
- ELF5 (E74 like ETS transcription factor 5)
- EPS8 (EGFR pathway substrate 8, signaling adaptor)
- ERAL1 (Era like 12S mitochondrial rRNA chaperone 1)
- ERLIN1 (ER lipid raft associated 1)
- ESR1 (estrogen receptor 1)
- ESRRG (estrogen related receptor gamma)
- EVA1B (eva-1 homolog B)
- FBN2 (fibrillin 2)
- FBXO40 (F-box protein 40)
- FN3K (fructosamine 3 kinase)
- FTSJ1 (FtsJ RNA 2'-O-methyltransferase 1)
- FZD1 (frizzled class receptor 1)
- G3BP2 (G3BP stress granule assembly factor 2)
- GABRR2 (gamma-aminobutyric acid type A receptor subunit rho2)
- GAL (galanin and GMAP prepropeptide)
- GATA3 (GATA binding protein 3)
- GLOD4 (glyoxalase domain containing 4)
- GNPDA1 (glucosamine-6-phosphate deaminase 1)
- GPAA1 (glycosylphosphatidylinositol anchor attachment 1)
- GRIA3 (glutamate ionotropic receptor AMPA type subunit 3)
- HADHA (hydroxyacyl-CoA dehydrogenase trifunctional multienzyme complex subunit alpha)
- HCN2 (hyperpolarization activated cyclic nucleotide gated potassium and sodium channel 2)
- HEBP1 (heme binding protein 1)
- HIKESHI (heat shock protein nuclear import factor hikeshi)
- HILPDA (hypoxia inducible lipid droplet associated)
- HLA-DMA (major histocompatibility complex, class II, DM alpha)
- HLF (HLF transcription factor, PAR bZIP family member)
- HLTF (helicase like transcription factor)
- IGF2BP2 (insulin like growth factor 2 mRNA binding protein 2)
- IL16 (interleukin 16)
- IL21R (interleukin 21 receptor)
- LAMB4 (laminin subunit beta 4)
- LINC01565 (long independently transcribed non-coding RNA 1565)
- LYRM1 (LYR motif containing 1)
- MACF1 (microtubule actin crosslinking factor 1)
- MAPKAPK2 (MAPK activated protein kinase 2)
- MYBL2 (MYB proto-oncogene like 2)
- MYO1F (myosin IF)
- NELFB (negative elongation factor complex member B)
- NPAS2 (neuronal PAS domain protein 2)
- NPBWR2 (neuropeptides B and W receptor 2)
- NUP133 (nucleoporin 133)
- OGT (O-linked N-acetylglucosamine (GlcNAc) transferase)
- PIN1 (peptidylprolyl cis/trans isomerase, NIMA-interacting 1)
- PMP22 (peripheral myelin protein 22)
- POP4 (POP4 ribonuclease P/MRP subunit)
- PUM2 (pumilio RNA binding family member 2)
- RBM48 (RNA binding motif protein 48)
- RETREG1 (reticulophagy regulator 1)
- RFX5 (regulatory factor X5)
- RNMT (RNA guanine-7 methyltransferase)
- RUVBL1 (RuvB like AAA ATPase 1)
- SGF29 (SAGA complex associated factor 29)
- SH3BP5 (SH3 domain binding protein 5)
- STAT5B (signal transducer and activator of transcription 5B)
- TARBP1 (tRNA guanosine 2 -O-methyltransferase TARBP1)
- TMA16 (translation machinery associated 16 homolog)
- TMCO1 (transmembrane and coiled-coil domains 1)
- TMEM258 (transmembrane protein 258)
- TP53 (tumor protein p53)
- TRIM2 (tripartite motif containing 2)
- TXNDC9 (thioredoxin domain containing 9)
- XYLB (xylulokinase)
- ZNF148 (zinc finger protein 148)
